Gene list: N-Myc-Mediated Plasticity Advanced Prostate GSE117305 1
Species: Mus musculus
Database: Enrichr library RNAseq Automatic GEO Signatures Mouse
Study: GSE117305
Set type: genes differentially expressed between conditions of a GEO RNA-seq study

Up-regulated or higher (250):
Abhd5, Acsbg1, Adam8, Adgrf4, Ahcyl, Ankk1, Ankrd37, Anxa1, Areg, Arg1, Atg9b, Aurkb, BC100530, Bcat1, Bdh1, Bpifc, Bub1, Bub1b, Calcb, Calml3, Capg, Casp14, Ccdc71l, Ccna2, Ccnb1,
Ccnd2, Cd276, Cdc20, Cdk1, Cdkn1a, Cemip, Cenpa, Cerk, Cfap107, Chek1, Chit1, Clic3, Col5a1, Col5a2, Col6a1, Col6a2, Col6a3, Col6a4, Coxfa4l2, Cpa4, Crabp1, Crabp2, Crnn, Cxcl5, Cyp4f39,
Cysrt1, Dapl1, Dctd, Ddx39a, Defb14, Defb50, Dhcr7, Dmkn, Dsc2, Dsc3, Dtl, Duoxa1, Dynap, Ecm1, Egln3, Emilin2, Emp1, Epha2, Ephx3, Ero1a, Espl1, Evpl, F3, Fabp5, Fads2b,
Fam162a, Fam25a, Fgfbp1, Flg, Fignl1, Fmo6, Foxm1, Ggct, Gja1, Gjb6, Gm10036, Gm10182, GM13225, Gm14137, Gm5478, Gm6166, Gm6969, Gm8116, Gnl3, Gpr87, Gpsm2, Grhl3, Gria3, Gsto1, Gtse1,
Hal, Hbegf, Hdac1-ps, Hdc, Hilpda, Hmox1, Ifi204, Ifi211, Il1r2, Il20rb, Il33, Incenp, Itpripl2, Junb, Kctd11, Kif11, Kif15, Kif2c, Kif4, Klf4, Klk10, Klk12, Klk13, Klk14, Klk6,
Knstrn, Krt1, Krt10, Krt13, Krt15, Krt16, Krt4, Krt6a, Krt6b, Krt78, Krt80, Krtdap, Lgals3, Lgals7, Lilrb4b, Lipm, Lmna, Lmnb1, Lox, Ltb4r2, Ly6k, Lypd3, Mal2, Mcm3, Melk,
Memo1, Mex3a, Mki67, Mmp2, Mmp8, Mt2, Mxd1, Ncapd2, Ncapg, Ndrg1, Ndufa12-ps, Nectin1, Nectin4, Nmd3, Arc, Nop2, Nop56, Nsun2, Nt5dc2, Nxn, Ovol1, Padi1, Padi3, Pard6g, Pclaf,
Perp, Pfkp, Pkp1, Pkp3, Plaur, Plcd1, Plk1, Plk2, Plk3, Pmaip1, Ppfia3, Ppic, Ppp1r13l, Pprc1, Prss22, Prss27, Psapl1, Psca, Psrc1, Racgap1, Ran, Rcc1, Reep4, Rhod, Rps7,
Rptn, Rrm1, Rrm2, Rrs1, S100a14, S100a8, S100a9, S1pr3, Sbsn, Scel, Serpinb2, Serpinb3a, Serpinb3d, Serpinb7, Sinhcaf, Slc16a3, Slc20a1, Slc39a6, Slurp1, Smox, Spag5, Sprr1b, Sprr2h, Sprr2i, Sprr3,
Stfa1, Stfa2, Tacc3, Tgm1, Tincr, Tmprss11b, Tmprss11d, Tmprss11g, Tnc, Tnfrsf23, Tns4, Top2a, Tpm4, Tpx2, Trem1, Trim29, Trim59, Trip13, Trp63, Tsr1, Uchl3, Uck2, Uhrf1, Wnt10a, Zmat3

Down-regulated or lower (250):
Tead2, Ica1, Lgals4, Amy1, Gm15459, Syt9, Lyz3, Agr2, Cds2, Mtmr11, Glul, Col14a1, Txnip, Semg1, Rdh16, Cfb, Timp3, Sva, Ctse, Snx32, Satb1, Bpgm, B4galt4, Cd46, Tns1,
S100a1, Entpd2, Me3, Slc27a2, Pla2g2d, Cp, Gstm2, Dpp4, Synm, Mvb12b, Ca8, Entpd8, Ghr, Ca2, Paqr4, P2rx6, Olfm1, Vil1, Abcd1, Dnajc22, Limch1, Ugt2b35, Spinkl, Cyp2d22, Svs4,
Pax2, Reg3g, Srcin1, Qsox1, Ptchd1, Cnn1, Gm12873, Fam171a1, Reg3b, Ttll6, Spink1, Suox, Prok1, Tmem213, Nfatc2, Kcnq1, Hnf4a, Shisa4, Ptgds, Napepld, A4galt, Gbp8, Slc23a1, Svs6, Svs5,
Lmo3, Igkv3-2, Pnck, Ero1b, Atp2b4, Hgfac, Cldn8, Myh11, Slco1a5, En2, Shroom1, Atp2a3, Hnmt, Cd209g, Pklr, Atp9a, Svs3b, Sult1b1, Icosl, Agtrap, Ms4a8a, Dnajb9, Ighv8-5, Mrc1, Cx3cl1,
Elf5, Penk, Sval2, Dmbt1, Megf11, Gm14567, Rasgrf2, Lrrn1, Cym, Prom1, Myo7b, Aldh1a1, Amot, Spink11, Ihh, Defb42, Khdrbs3, Phyh, Slc34a2, Eps8l3, Rida, Ankrd24, Pde4dip, Ahcyl2, Tcf7l1,
Rbfox3, Slco4c1, Lypd8, Itih2, Rtn4rl1, Sord, Ppp1r1b, Pigr, Tstd1, Ttr, Tns2, Plscr2, Trim31, Srgap3, Dkkl1, Smpx, Adcy8, Lpcat3, Dock3, Eepd1, Shroom3, B4galnt2, Smoc1, Sim1, Selenop,
Xbp1, Stard10, Actg2, Krtap26-1, Jakmip1, Mapre2, Pgap6, Slc39a4, Camk2n1, Nr2e3, Nr4a3, Agmo, Pea15a, Zfhx3, Myrf, Rgs11, Mgl2, Ceacam10, Rnf43, Echdc2, Rorc, Nr1h4, Slc25a23, Sult1c2, Gmds,
9230109A22Rik, Chrm1, Gjb1, Traf1, Gbp4, Tgoln1, Slc12a7, Wars1, Dnase2b, Kcnip3, Cux2, Cd52, Gp2, Onecut2, Cftr, Rabgap1l, Pate14, Atp6v0a4, Myo15b, Mup20, Svs3a, Prdx6, Man1c1, Rgl3, Vsig1,
Atp8a1, Cdh17, Retnla, Pamr1, Spink8, Apol6, Crebl2, Nxpe2, Pcdha8, Pate4, Rdh9, Fam234b, Slc41a2, Ptprh, Gm3336, Tpd52l1, Tmem176a, Sema4g, Habp2, Rap1gap, Plcb4, Hoxb9, Apba1, Cfh, Gm7609,
Papss2, Podxl, Galnt17, Skap1, Aldh1l1, Golm1, Chst8, Plekhb1, Gpa33, Aoc1l3, Inpp5j, Bcas3, Camk2b, Cdo1, Rgs7, Glb1l3, Gstt1, Hsd17b11, Gpr146, C130074G19Rik, Ace, Lzts3, Cers4, Pou3f3, 5730409E04Rik
